Gene list: CD68
Species: Homo sapiens
Database: Harmonizome dataset CM4AI KOLF21J CRISPRi Gene Perturbation Atlas
Description: CD68 molecule. This gene encodes a 110-kD transmembrane glycoprotein that is highly expressed by human monocytes and tissue macrophages. It is a member of the lysosomal/endosomal-associated membrane glycoprotein (LAMP) family. The protein primarily localizes to lysosomes and endosomes with a smaller fraction circulating to the cell surface. It is a type I integral membrane protein with a heavily glycosylated extracellular domain and binds to tissue- and organ-specific lectins or selectins. The protein is also a member of the scavenger receptor family. Scavenger receptors typically function to clear cellular debris, promote phagocytosis, and mediate the recruitment and activation of macrophages. Alternative splicing results in multiple transcripts encoding different isoforms. [provided by RefSeq, Jul 2008] (NCBI Entrez Gene Database, 968)
Set type: gene perturbation
Association: gene-gene perturbation associations by differential expression of gene A following perturbation of gene B
Measurement: gene expression by RNA-seq

Increased expression (190):
PANO1, ABCG5, FAM221B, TRIM77, GPR22, BATF, ZNF441, LYVE1, PAX7, PDE7B, AADACL3, NDP, WT1, GSTM5, SH2D6, PKP1, LYST, F7, TNFRSF9, PMCH, SLC10A5, KIAA1755, PNLIPRP1, SLC22A7, NMUR2,
SP6, SLC2A5, ACOT12, B3GNT3, GNG13, SPDYE11, C8orf74, MEIKIN, RLN3, SRPK3, PGAM4, CELF6, DSG1, LRTM3, C10orf67, MSX2, C1orf162, OVOL3, NHLRC4, GDF10, MYH13, MIP, TBX5, KCNT1, NPIPB8,
SAA4, ALG10B, STARD6, IRF5, MTNR1B, HNF1A, SERPINA12, ALOX15, ADGRE1, ADGRE3, CFAP52, PXDC1, HLX, SMOC1, PLVAP, MS4A6E, SLC22A10, ASIC3, OR2A2, RS1, LIPC, LRRC71, BSND, NPY2R, DRD2,
C8orf90, RSPH10B, VXN, FAM177B, SMIM23, KRT222, AQP6, C11orf91, OTC, SUPT20HL1, SLURP2, MRGPRE, ABCG8, KCNK9, SHISA8, PPP1R14C, CLEC18A, OSR1, HLA-G, GPR68, DLX3, SIGLEC15, RIPPLY2, KLK4, KLK6,
FAM90A12, DRC5, FBXO47, EDN3, TMEM255A, CER1, TMEM275, SSX3, IRX5, ZC3H11B, NLRP8, GGH, CAPN9, CEACAM20, AHSG, CRYBA2, OR2H1, CLDN14, PSMA8, SDSL, GHRH, SMYD1, TSPAN32, GNG8, SCYGR4,
PMP2, ZAR1, C5AR2, PAGE2B, PITX1, SLITRK1, HBEGF, ZNF423, SLC4A5, HAUS6, RNF5, MAP1B, MRPL19, SSX2IP, MORC3, PMPCB, ZNF211, ZNF17, HSPA12A, PDE6D, TDRD1, RTN4RL1, PTGR1, SNRNP48, VPS18,
PPP1R17, MAPRE2, LOC390937, TMPRSS11E, EFNB1, LGALS2, EOLA2, LRRK2, ATP8B3, B3GALT4, ZNHIT2, RPL22L1, GPX7, TATDN1, COPS9, TOP2A, ECHDC2, CLSTN2, TTC14, STAT6, FBXO44, PSPC1, MACF1, ITM2B, PCDHA10,
WNT5B, RGS17, CCDC163, LRRC8B, FAM219A, ENTREP3, ALG14, UBE2E1, VPS4A, DRD3, SH2D4B, CFAP119, MMP3, DPPA4, TMC3

Decreased expression (79):
- SPACDR (sperm acrosome developmental regulator)
- SLC16A6 (solute carrier family 16 member 6)
- MIA2 (MIA SH3 domain ER export factor 2)
- MROH6 (maestro heat like repeat family member 6)
- RAMP3 (receptor activity modifying protein 3)
- SPOCD1 (SPOC domain containing 1)
- HIGD1C (HIG1 hypoxia inducible domain family member 1C)
- PSD2 (pleckstrin and Sec7 domain containing 2)
- IRX3 (iroquois homeobox 3)
- SOX30 (SRY-box transcription factor 30)
- DNAH8 (dynein axonemal heavy chain 8)
- TRAF3IP3 (TRAF3 interacting protein 3)
- HES7 (hes family bHLH transcription factor 7)
- GLUD2 (glutamate dehydrogenase 2)
- HPCAL4 (hippocalcin like 4)
- MUSTN1 (musculoskeletal, embryonic nuclear protein 1)
- CYP2C8 (cytochrome P450 family 2 subfamily C member 8)
- WNT16 (Wnt family member 16)
- WDR93 (WD repeat domain 93)
- CLDN23 (claudin 23)
- SIM2 (SIM bHLH transcription factor 2)
- CD48 (CD48 molecule)
- DMP1 (dentin matrix acidic phosphoprotein 1)
- CFAP276 (cilia and flagella associated protein 276)
- TMPRSS11A (transmembrane serine protease 11A)
- SLC6A1 (solute carrier family 6 member 1)
- CD86 (CD86 molecule)
- ARHGAP20 (Rho GTPase activating protein 20)
- EFCAB9 (EF-hand calcium binding domain 9)
- TMED6 (transmembrane p24 trafficking protein 6)
- EMP2 (epithelial membrane protein 2)
- ADAM7 (ADAM metallopeptidase domain 7)
- DAW1 (dynein assembly factor with WD repeats 1)
- C11orf16 (chromosome 11 open reading frame 16)
- PRAM1 (PML-RARA regulated adaptor molecule 1)
- PLA2G5 (phospholipase A2 group V)
- SYT5 (synaptotagmin 5)
- LST1 (leukocyte specific transcript 1)
- SLC36A2 (solute carrier family 36 member 2)
- MAN2A2 (mannosidase alpha class 2A member 2)
- CALB2 (calbindin 2)
- RHBDL2 (rhomboid like 2)
- POP7 (POP7 ribonuclease P/MRP subunit)
- SEC14L6 (SEC14 like lipid binding 6)
- PKLR (pyruvate kinase L/R)
- POLR2J3 (RNA polymerase II subunit J3)
- SSC4D (scavenger receptor cysteine rich family member with 4 domains)
- C9orf72 (C9orf72-SMCR8 complex subunit)
- LIMCH1 (LIM and calponin homology domains 1)
- SYCE3 (synaptonemal complex central element protein 3)
- COL4A4 (collagen type IV alpha 4 chain)
- RUMY1 (regulator of UNG2 and MKLN1 interacting yippee protein 1)
- PLEKHD1 (pleckstrin homology and coiled-coil domain containing D1)
- LYRM9 (LYR motif containing 9)
- EAPP (E2F associated phosphoprotein)
- AGER (advanced glycosylation end-product specific receptor)
- CEP104 (centrosomal protein 104)
- CD79B (CD79b molecule)
- CLPSL1 (colipase like 1)
- DNPEP (aspartyl aminopeptidase)
- SLC25A4 (solute carrier family 25 member 4)
- GRM4 (glutamate metabotropic receptor 4)
- JPH2 (junctophilin 2)
- AK9 (adenylate kinase 9)
- RPP38 (ribonuclease P/MRP subunit p38)
- SLC30A1 (solute carrier family 30 member 1)
- OR2F1 (olfactory receptor family 2 subfamily F member 1)
- PGGHG (protein-glucosylgalactosylhydroxylysine glucosidase)
- EXOC4 (exocyst complex component 4)
- DNAJA2 (DnaJ heat shock protein family (Hsp40) member A2)
- PES1 (pescadillo ribosomal biogenesis factor 1)
- MTHFSD (methenyltetrahydrofolate synthetase domain containing)
- CMTM1 (CKLF like MARVEL transmembrane domain containing 1)
- DHDDS (dehydrodolichyl diphosphate synthase subunit)
- MAP3K9 (mitogen-activated protein kinase kinase kinase 9)
- GRIA3 (glutamate ionotropic receptor AMPA type subunit 3)
- SORCS3 (sortilin related VPS10 domain containing receptor 3)
- WDR19 (WD repeat domain 19)
- SLC25A27 (solute carrier family 25 member 27)
